Silenced gene: G3BP2
Species: Homo sapiens
Database: CM4AI KOLF21J CRISPRi Gene Perturbation Atlas, Harmonizome

Up-regulated genes (201):
RANBP6 MILR1 FAM9B DHH SLC35D2 NOTCH2NLR P2RY6 CHADL RNF148 NGB LY6S SDS MEX3A ABCD2 HPX AHSP PARL PICALM MRRF VAPA NR4A2 RBM42 TMEM233 RGPD6 ARHGEF15
LSS TFAP2A BCO1 HMMR SMLR1 TBC1D26 APLNR VTI1A RBL1 HBA1 ABL2 ARMS2 TMIGD1 HTR2C ROR1 RAX2 ITGAD GALP PTCH1 ARPC5 GMCL2 ATP5MC3 CHIA ADGRG7 PATE4
RBM24 VAX2 NPIPA3 CD14 GSTA2 SLC6A7 RPL7 H4C14 MYL4 IL40 AQP1 ZAR1L SLC5A1 MYBPC3 MMP13 LAMP5 ZNF257 TSPAN32 SPANXB1 LOC124904411 NLRP6 FGFR1OP2 DBH SIGLEC9 NLRP14
WNT8B ERVW-1 CNPY3 GRID1 CYP26B1 ENTPD8 PPP1R16B DNAI1 NBPF11 CKS2 TBX4 GSTO1 STK24 GTPBP4 ZSCAN4 KCNJ8 ASNSD1 INTS2 NHSL2 GOLM2 MICAL1 LCN1 ZACN PCDHAC1 EIF3D
LRRC71 OAS1 GMFG PLAAT2 ANGPTL8 MYLK2 CYP7A1 SOX14 ASB15 MEOX1 HCAR1 LTK AMDHD1 H3-7 BHLHA9 ARGFX GOLGA6A C14orf180 CTSF GAS2L2 MYH4 NEUROD1 LGI1 SRL DSG3
PTP4A1 SIM1 PRELP ANKFY1 BTBD16 UTP11 ATXN2 DZIP1 PSAPL1 TMSB4X MAG APLN WNT7A APOD CEP295NL MPPED1 SLC66A1 F2RL2 IRX3 CD274 EVI2A SLC32A1 EXOC1L TNN NBPF1
PRR18 OR2T8 SPATA22 CBLIF PAX2 MAGED4 MRPS17 CD300LF TNFSF10 NDUFA7 CXorf65 CDHR5 TMEM40 EPO INSYN2B C6 CERKL PRG2 RTP3 RAMACL HIPK3 TICAM2 ADAD2 CCDC197 TBX1
CDK5RAP3 SYNE2 RNF8 TMEM151A CMPK2 RRP9 KRTAP4-1 TMEM9 WDR45B KIF14 ART1 REP15 UTS2R FAM221B LCNL1 SPAM1 PHF24 SERINC4 TM4SF1 PITX2 INSYN1 CALCA DES LAS1L TRIM55
NHLRC4
